# AA-61-KE62_0.1uM

Organism: Homo sapiens
Source: Harmonizome dataset NIBR DRUG-seq U2OS MoA Box Gene Expression Profiles
Set type: drug perturbation
Association: gene-drug perturbation associations by differential expression of gene following drug perturbation
Measurement: gene expression by RNA-seq

Dose=0.1uM, 3-[2-[[6-(2-Methoxyethoxy)pyrazin-2-yl]amino]-5-(1,2,4-triazol-1-yl)-1,3-thiazol-4-yl]benzonitrile, Adenosine A2B Antagonists;Adenosine A3 Antagonists targeting ADORA2B, ADORA3 (Novartis, 9802217)

Increased expression (4):
- COX7C (cytochrome c oxidase subunit 7C)
- RPS15A (ribosomal protein S15a)
- APRT (adenine phosphoribosyltransferase)
- RPL23 (ribosomal protein L23)

Link: https://pubchem.ncbi.nlm.nih.gov/compound/9802217
